# QRFPR knockdown 96h PC3

Organism: Homo sapiens
Source: Enrichr library L1000 Kinase and GPCR Perturbations
Set type: genes differentially expressed after knockdown, knockout, mutation or overexpression of the named gene
Resource: https://clue.io/

Up-regulated or higher (300):
PRKAG2 PHGDH ELAC1 KIR2DL1 PCDHGA9 WSCD2 LOC399904 UBXN1 EXD3 CDH22 EPS8L1 NOL10 LMX1B ADARB1 MEF2A ZNF778 ZSCAN2 TAF6L TDRD1 PRKAA2 B3GALT2 KIF5C APC GNA15 STUM
KIR2DL5A LYPLA2 LCT RPS2 TNP1 SIAH1 SH2B1 PRB3 SMR3A CA1 MVB12B RPL3L TMEM74B MYOG MAP1A C5AR2 SFTPB ERCC8 PSD H2BC15 ATXN3L ZNF350 NUDT7 ZNF354A CES1P1
PAQR4 IL5 C22orf31 NFIL3 ZNF236 DDI2 OR2H2 MYRIP GSK3A RPL7 ATRX HMG20B MED25 H2AC4 DOCK6 ZNF573 GSC2 MED27 LOC100508797 CCAR2 GP1BA C1QL1 TK2 HACL2 TCP10L3
SLC16A3 KRIT1 PRPF6 SCRG1 RAD54L2 LILRB5 FUT3 ANKS1B PRG4 OMP KLC2 HSD17B7 UNKL LINC01711 RSL24D1 CFAP410 DHDDS MAPK11 ZFP69B IVD PEBP1 HTR7 SH3BP1 CCT8L2 POLR2A
DPYSL4 DKKL1 PHF7 OMG APOBEC1 PRKACG ADAMTS13 MIA2 CACNA1D GRIA4 WDR55 IMPDH1 FSD1 CA5BP1 GTPBP1 ZNF224 GDF5 VPS26C TNK2 ZNHIT2 RECQL5 PC CSNK1E KIR2DL2 HOXB3
CNGB3 EIF4EBP1 GSTM2 NDUFAF5 HEXIM1 CCDC85B LOC646934 SEMA7A KIF1C SSTR1 PDCD1 TNPO2 UCP3 ADRB1 DKC1 SAP30L-AS1 MECP2 HBQ1 NPPA LIN37 AOC4P TNXB FUT2 IFNA6 BAHD1
DUS1L SLC2A1 CHRNB2 SLC35E2A GRIK1 GRIK5 ZNF280B DLL3 PHF8 KCNA2 ATXN2L CFAP70 GRB10 PPP4R4 PRB1 SDK2 SNRNP27 ZC2HC1C RTL8A PFKL NGB CDH15 ARL4D EEF2 STAB2
GLI1 RORB PEX11A CATSPERZ LOC202181 ZBTB7A IMPG2 MAPRE3 DAPK3 KCNH1 CACTIN LOC100131510 TSSC4 MUC1 MKRN7P PIN4 BMP6 GPD2 PCDHB12 LSAMP ALX4 ELAC2 MAGEB4 POLR1F F2RL3
KANK3 RPL37 LOC100130741 KDM4A LINC02249 CNOT4 ARMC6 FAM120C ASMT DSPP EPB41L4A DELEC1 NR2F1 KIR3DL3 PDGFRA TLX1 FBXW11 IQCK ASPHD1 SLC24A1 SSH3 TAS2R7 NKX2-5 NENF GIP
AVPR1A PNPLA4 MRTFA LOC79999 H1-6 POLH C3orf18 EAPP POU6F1 ZC3H7B SETD6 CD151 GPR85 NPFFR1 EYA2 ZNF175 PARP3 DPP3 CEMP1 ETV6 TCF4 ID2B NXF2 ZNF529 HAAO
DOCK5 MYH6 PITPNA MAGIX ALDOA OR7E24 PDIA2 CAPN10 CNNM1 FOXL2 ZNF407 ADARB2 NTN3 PDX1 NPBWR2 RARA YAP1 ARMC7 MYOC HOXA5 RGR REV3L MXD4 LRPAP1 RIOK2
ZNF629 B3GNT4 MYO7A GADD45B PTPN14 TNFSF12 TNNT2 DDX21 ASB1 ZIC4 HK3 DNM2 PELP1 WNT10B NBEA ZNF408 RBP3 FAM184A HYDIN ACKR5 CNOT8 SLC6A13 ZNF667 ADCY10 LCN1

Down-regulated or lower (300):
MOS, TRD, HLA-F-AS1, OSER1, TBC1D13, DMXL1, RPS14, DYNC1I2, RNF32, ATG2B, NME8, SC5D, CTSW, MEOX1, WWC3, IQSEC3, CITED1, EEF1E1, HOXA3, BUB1, TMEM80, INVS, OCLM, HJURP, UNC50,
FANCA, IL17RC, PKD2L2, RAD21L1, SPO11, MYDGF, IFNA5, SLITRK5, PPP2R3C, P2RY6, FASTKD2, SPTLC1, LINC01558, RANBP2, HCRTR1, OSBPL10, ZKSCAN1, SSTR4, SLCO2B1, IFNA2, C1QBP, API5, FANCI, DMC1, CCDC33,
GFER, HEXA-AS1, KLRC4, TMC6, NKAIN1, SPRY4, CNTLN, PPIA, RALYL, RBM39, RAD50, HFE, CYLC2, ZNF221, LOC51145, PLS1, HSD17B14, ARFIP1, PURG, ZNF234, CFHR5, NAGLU, VPS28, KIF4A, GABPB1-IT1,
CCDC82, TMEM230, TMEM161A, PYGO1, DNAJA3, CISD1, OGFOD3, DDX24, GUSB, LOC389906, MTMR7, NCSTN, CCNB1, ZNF215, IFNA4, HOXC6, LRAT, TRPA1, FBXO38, RPS12, CDHR1, NR2C1, NCOA2, FIP1L1, PIWIL1,
BABAM1, NOX3, HMGCS1, PFDN4, CERS6, PSME2, TPT1P8, LINC00472, H2BC4, LONP1, POLR3F, PPP2CA, SEMA4G, TEX12, CDY1, ANTKMT, KRT1, ANGEL2, TP63, TRGV5, COPA, UPF3A, MTOR, FNTA, CMKLR2,
LOC1720, FLJ21369, TNFAIP6, NRDE2, ACRV1, SMG7, OR1G1, ABHD5, CD28, ATAD5, PRRG2, SRP72, GHRHR, BIRC5, MCM6, RPL41, CEP152, RPL39, TRPM1, IL20RA, LDHAL6B, HDAC3, ANKRD12, GNAT3, NME3,
RAMP2, EEF1G, DTYMK, ACACA, SCAMP3, DNPEP, KIF20A, GFI1B, ZNF180, PIGC, CHST10, TMEM50B, DERA, IL2, ASF1B, APOBEC3A, ARFGEF2, ROPN1B, PCDH11X, CLN5, NARS2, WRNIP1, CEACAM3, KNL1, CSTF2T,
EDDM3A, GNRHR, TMEM223, SNX7, CCR6, YTHDF3, CCDC25, GPATCH4, CLTA, PTENP1, NOL11, MORC1, DEPP1, FUT7, MRPS2, IFNA10, C2CD5, BMPR1B, ZNF280A, DHRS7, CSH2, SYT5, KPTN, FOXD2, RHBDD3,
PPP2R5C, ATRAID, NUP188, HLA-DQB2, PPIAL4A, MSX2, CSHL1, MRPL46, PANK3, CFAP43, LLPH, LRRC19, IDI2-AS1, PDE10A, TIMM9, SYCP1, DLG2, ZNF507, HBBP1, GABRG3, FBXO4, AAGAB, EXOC6B, SLC35A1, NELFB,
SNRPC, KL, CWF19L1, TTLL3, RPS18, PVT1, ANKRD34C, KIF2A, TLCD3A, REXO4, GINS3, IL36G, PRIM1, ZNF674, SCLY, KRTAP4-7, LGALS8, DCTN6, SLC5A1, KRTAP9-9, EWSR1, INSIG1, HCRT, BCHE, GLIPR1,
TM2D1, RPL32, ULK4, GNRH1, ESPL1, TRIM3, ATF2, BRWD1, GTF2A2, IL5RA, GABARAPL2, PCDH12, TRIB3, NEK2, EEF1A1, MYNN, TEX11, KIF2C, NEMF, TBC1D19, CTAGE1, MLN, RPL23A, FASLG, LRRN2,
TRIM68, ZNF202, RPL19, PHOX2B, YPEL1, CARTPT, FAM174B, TMEM50A, H2BC11, PLEK, TIMELESS, ST3GAL2, GRIN2B, SOX30, CYP7B1, CERK, MAD2L1, RPL27, MED14, HTR2B, MTNR1B, SLC26A10P, TFPI2, IFNA7, EXOSC1
